Gene list: Surveillance Enhancers Rack7-Histone Demethylase GSE71326 1
Species: Homo sapiens
Database: Enrichr library RNAseq Automatic GEO Signatures Human
Study: GSE71326
Set type: genes differentially expressed between conditions of a GEO RNA-seq study

Up-regulated or higher (250):
ABCB4, ABCC2, ABCC3, AC000095.12, AC007192.4, AC007790.4, AC009022.1, AC012314.1, AC012314.2, AC012314.3, AC012314.4, AC012314.5, AC012314.6, AC092641.2, AC098826.5, AC104389.31, AC105052.1, ADAM19, AGGF1P2, AGMO, AKR1B1P1, AL109923.1, AMACR, ANKFN1, ANKRD7,
ANXA6, AOPEP, AP005901.1, APH1B, ARL2-SNX15, ARL4C, B2M, BDNF, BFSP1, BMS1P13, BRINP2, C19orf33, C6orf141, CAMK2D, CCDC7, CCDC83, CCDC89, CCNA1, CD22, CD99, CDCP1, CFAP20DC, CH17-270A2.2, CH17-64J14.4, CLEC18B,
CLIC4P1, COL13A1, COL6A3, CPXM2, CRYBA1, CT45A3, CTD-2192J16.20, CYP4V2, DDX60, DDX60L, DND1P1, DNMT3A, DOCK2, EDARADD, EEF1B2P3, ENO1P3, EPHA3, ERLN, EYA3, FAM184B, FAM47A, FCGR2A, FCGR2C, FEZF2, FGF14,
FOSL2, FOXD4L3, GALNT4, GCSH, GEM, GGT4P, GPR173, GPR68, GTF2IP4, GTF2IP6, GUSBP9, HBE1, HGF, HIGD2B, HLA-B, HLA-DPA1, HLA-DRB1, HLA-F, HSPB8, IL16, IL1RAPL1, IL24, IL7R, INTS4P2, IQSEC2,
IRAK2, ITPRID2, KDELR1, KRCC1, KRT7, L1CAM, LAMB3, LIMA1, LINGO2, LMBRD2, LRAT, MAPK13, MC2R, MMD, MYEOV, MYPN, NBPF4, NBPF6, NEBL, NOL3, NOXRED1, NPIPB15, NRBF2P5, NRN1, NRP1,
NT5E, OR4F14P, OR51A10P, OR51B3P, OR51B6, OR51B8P, OR51I1, OR51I2, OR51J1, OR51K1P, OR51M1, OR51Q1, OR52D1, PALM2AKAP2, PARVG, PAX8, PCDH18, PCDHGA9, PCED1B, PCGF5, PDE2A, PDE4B, PDZRN3, PIR, PKIA,
PLCB4, PLP1, PLS1, PLXNA4, POLR3DP1, PON2, PPARGC1A, PPP4R3C, PRDM1, PRRX1, RARG, RBM22P4, RBMS3, RDH5, RGPD2, RIMBP3, ROBO4, RORB, RP11-1060J15.3, RP11-1348G14.6, RP11-203I2.2, RP11-218E15.1, RP11-231P20.5, RP11-23J9.7, RP11-244H3.4,
RP11-272L13.4, RP11-288H12.3, RP11-328C8.2, RP11-339B21.8, RP11-341D18.5, RP11-371A22.1, RP11-460N11.2, RP11-49I11.2, RP11-536L3.4, RP11-57K17.1, RP11-613H2.1, RP11-674I16.1, RP11-690G19.4, RP11-807E13.3, RP11-949J7.8, RP11-977G19.10, RP3-337H4.6, RP5-850E9.3, RPE65, RPL5P4, RPS2P32, RRAS, RUNX2, RYR2, S100A2,
S100A4, S1PR1, SEMA3C, SERPINA3, SERPINE1, SF3A3P2, SGCB, SH3TC2, SLC10A7, SLC16A3, SLC35B3, SLC48A1, SLC9A9, SLFN5, SLITRK1, SLITRK6, SMIM11, SNAI2, SNCG, SNRPCP19, SORBS2, SPTB, SRGAP2D, SRP9P1, SSC5D,
SYNPR, SYTL2, SYTL5, TENM1, TENM2, TESC, TGFBI, TGM2, THBS2, THSD7B, TMC3, TOPBP1, TSNAX-DISC1, TTC7A, USP9YP3, VEGFC, VEPH1, VMP1, WDFY1, WFDC3, WI2-88277B6.1, WNT3, ZKSCAN8P1, ZSCAN31, ZSWIM3

Down-regulated or lower (250):
ABHD17C, AC243687.1, AC254560.1, ACTL10, ADRA1B, ADRM1, AHCY, AJAP1, AL022397.1, AL365181.1, AL590762.11, ANKRD13B, ANKRD20A2P, ANKS6, APOBEC4, ARL2, ARPP21, BGN, BORCS8-MEF2B, C1orf54, CALML4, CASQ2, CDC27P1, CDK3, CECR2,
CELSR1, CEMIP, CENPS-CORT, CEP170P1, CH17-258A22.4, CH507-42P11.8, CHRM3, CIMAP1A, CKS1BP3, CLEC11A, CNBD2, COL4A1, COL8A2, COX6A1P2, CPZ, CREB3, CSNK1G2P1, CSNK2B, CTC-487M23.8, CTC-559E9.6, CTD-2611O12.6, CXCL1, DBNDD2, DDX11L2, DDX27,
DEPTOR, DGCR5, DHTKD1, DHX35, DIDO1, DMRT2, DNAAF11, DPM1, DUSP2, E2F1, EARS2, EEF1A1P5, EIF6, EML5, EPX, ESRP2, EYA1, F8A3, FAM131B, FAM157A, FAM218A, FAM81A, FAM86FP, FAM90A1, FASTKD1,
FDPSP4, FITM2, FMO3, FO538757.1, G6PD, GALNT18, GBGT1, GDF15, GFOD3P, GJA3, GLUD1P3, GNAO1, GPR153, GPR19, GRB10, GSPT2, H1-1, HACL1, HHEX, HM13, HMGB3P4, HNRNPA1P40, HNRNPA1P62, HSD17B14, IFT52,
IGFBP5, IGFBP7, IRF9, ITCH, ITGA9, JAGN1, KCNS1, KDR, KHK, KIAA0753, KIF15, KIF1A, KLF15, KRT81, LINC00933, LPL, LRFN1, LYSET, MAP3K6, MARK2P9, MCF2L, MEIS3P1, MFSD2A, MICOS10-NBL1, MIMS2,
MOCS3, MSC, MTFP1, MTND1P9, MXD1, MYBL2, NACAD, NANOGP5, NCOA3, NCOA6, NCR3LG1, NDP, NECAB3, NFATC2, NNAT, NOL4L, NPHP3-ACAD11, NRCAM, NT5DC2, NTM, OSER1, PAFAH1B3, PAGE2, PALD1, PCDH1,
PCDHGB5, PCP2, PDCD6IPP2, PDF, PEX11B, PGCKA1, PLAGL2, PLEKHG1, PLTP, POF1B, POFUT1, POM121L14P, POTEM, PPFIA3, PRDM9, PRELID3A, PREX1, PRKG1, PSAPL1, PTPN21, PXDN, PYCR3, QRFPR, RAB41, RARRES2P2,
RBM38, RCC2P6, RIPOR3, RNF114, RP11-1070B7.1, RP11-1109M24.14, RP11-16E23.4, RP11-280O24.3, RP11-365F18.6, RP11-472I20.6, RP11-552F3.12, RP11-62G11.1, RP11-680G24.4, RP3-468K18.6, RP4-583P15.15, RPL12P11, RPL7P7, RPP21, RPP40, RPS21, RPS4XP1, RRS1, RTEL1, RTF2, RWDD3,
SAMHD1, SENP3-EIF4A1, SEPSECS, SHISAL1, SLC17A9, SLC2A1, SLC2A8, SLC4A11, SLC7A2, SLX9, SMIM11B, SNTA1, SNX18P10, SORCS1, SOX11, SPATA2, SPATA25, SPSB4, SRSF6, SRXN1, ST6GAL1, STARD6, STAU1, STK35, SULT1A4,
SWI5, TBL1X, TEKT4, TERT, TFAP2B, TFAP2C, TGIF2, TGIF2-RAB5IF, TMEM86A, TMPRSS15, TMSB4XP4, TRIP13, TTLL12, TUBB1, WASF3, WNK2, XKR6, XXBAC-BCX105D18.9, XXBAC-BPG246D15.9, XYLT1, YPEL1, ZNF343, ZNF354C, ZNF560, ZNF98
